CP-320650-01
Homo sapiens, DSigDB

Evidence: expression signature from Connectivity Map microarrays

Down in MCF7 cells (1):
- APP (amyloid beta precursor protein)

Up in MCF7 cells (11):
AP1S1, BAX, CYP1A1, CYP1B1, HIRA, IFI27, IFI6, LMNB1, PIP5K1A, PPP3R1, RCC1

Down in PC3 cells (2):
- GBX2 (gastrulation brain homeobox 2)
- SERPINE1 (serpin family E member 1)

Up in PC3 cells (3):
- DUSP1 (dual specificity phosphatase 1)
- IL11 (interleukin 11)
- ISG20 (interferon stimulated exonuclease gene 20)
